LJP006 MCF10A 3H-geldanamycin-1.11
Homo sapiens, Enrichr library LINCS L1000 Chem Pert

Set type: genes differentially expressed after treatment with a drug or compound
Resource: https://clue.io/

Up-regulated or higher (95):
PMP22, LMO4, NEBL, TMEM97, ALOX5, NIBAN1, CRELD2, IGLV2-23, MAOB, S100P, IGHM, CDK2AP2, PROM1, FGFR2, PDIA3, CETN2, GLRX, DNAJB1, WARS1, PDIA6, HSPA6, DNAJB9, GPX3, TBX3, ITM2A,
HMOX1, FAM117A, ANP32E, DNAJB2, TES, CFB, HSPB8, IGKV1-5, OLFM4, MCOLN1, CRIP1, RPS4Y1, SLC35B1, SERP1, SDF2L1, HLA-DQA1, FOLR1, HSPA8, ZC3HAV1, GPRC5B, SLC33A1, IGKV4-1, SLPI, CD24, EDEM1,
AGR2, CHORDC1, ARHGEF2, KRT19, CLU, CRYAB, TESC, SERPINA3, SOX9, IGHA1, FCGBP, ASNS, MANF, COL1A1, SPR, PDIA4, TCN1, DDIT3, HPGD, HSPH1, QPRT, GABRP, TSPAN13, NUPR1, LTF,
ODAM, HSP90B1, DNAJA1, HYOU1, NUCB2, XBP1, SERPINH1, TENT5A, HSPA5, MAP7, P4HB, HSPB1, HSPA1A, CD55, P4HA2, CACYBP, IGKV3-20, HMGCS1, LIMCH1, RAD9A

Down-regulated or lower (89):
DIRAS3, EGR2, DUSP6, DUSP4, DEGS1, XIST, FOSL1, DDIT4, ETS2, CCN1, CEBPD, TFPI2, HMGA2, S100A8, ACSL1, NPTX2, APOLD1, ADM, TBX2, IGF2BP3, NT5E, MT2A, LOXL2, RGS1, SERPINE1,
AREG, SLC3A1, EGR1, NFKBIA, GBP1, EGR3, HSD11B1, ZFP36, CSTA, CFI, TOX3, SCNN1A, ADORA2B, PBX3, PLAT, NFIL3, PEX11A, GDF15, GRB14, CRYBG1, ZFP36L1, HES1, CAV2, HOXA10, CA12,
CAV1, NDRG1, HBB, TGFBR2, RGS17, FKBP5, HOXA5, MME, DUSP1, NOP16, F2RL1, VCAN, SOX11, SPAG4, PDGFA, LEF1, FOXD1, NVL, PAK1IP1, PPBP, GADD45A, MTERF3, IER3, FEZ1, RGS5,
TSC22D3, SPRY4, MYC, PHLDA1, ANPEP, JADE2, TIPARP, RRS1, SPOCK1, EREG, SINHCAF, LAMB1, NAV3, POLR1C
